Gene list: CPC009 VCAP 6H-BRD-K77547920-10.0
Species: Homo sapiens
Database: Enrichr library LINCS L1000 Chem Pert
Set type: genes differentially expressed after treatment with a drug or compound
Resource: https://clue.io/

Up-regulated or higher (125):
AASS, ADCY2, ADH5, AKAP13, AKAP8L, ALDH18A1, ALDOB, AMT, AMZ2, ANK1, ANKRD12, APBB2, APEH, APMAP, APOE, ATG4B, ATP5MJ, ATXN10, B9D2, BCR, BNC2, BSPRY, BTN3A3, BTNL2, C2CD5,
CAPRIN1, CCKAR, CCL25, CCR3, CD81, CDC14B, CDHR1, CEP104, CEP57, CHAF1B, CLEC4M, CLN3, CNGB3, CNTN1, COL11A2, COL8A2, COPS8, CPA4, CRBN, CRISP3, CYLD, CYP2W1, DBH, DCAF10, DCTN5,
DDX18, DDX19A, DICER1, DTL, DYNC2LI1, EDA2R, EML3, ENPP1, EP300, EPOR, ERC2-IT1, ERG, ERGIC3, ERLIN1, FOXC2, GNG5, GP2, GRID2, HADHA, HDGFL3, HEG1, HFE, HLA-DRA, HLF, HLTF,
HNF4G, HOMER2, HSP90B1, HSPH1, IGHM, IL17RC, INVS, JUN, KLHL21, LOXL1, LYRM1, MAIP1, MELK, METTL4, MNAT1, MPC2, NPHP4, NREP, NRG1, NTRK2, PHGDH, PLXDC1, PLXNA1, POLG2, PTK2B,
PTPN21, RBM15B, RETREG2, RFPL2, RFX1, RGS5, RITA1, RNF34, RPAP1, RPL18, RRP8, SMC1A, SMG7-AS1, ST18, STIMATE, STX1A, SYNGR3, TADA3, TMEM230, TMEM258, TMEM97, UBE3B, VAV3, XBP1, ZNF586

Down-regulated or lower (49):
H4C4, EED, BRD3OS, L1CAM, ATP2A3, ARL1, ZSCAN16, CHD3, KLK13, DUSP7, CRLF1, ACOX1, ZYX, NR2E3, ARMH3, ATP6V0E1, OTUB1, TOR1AIP1, CMPK1, ATP8B2, BAHCC1, PDE3B, LMX1B, APOOL, MAPKAPK2,
EIF5A, MFNG, IDH3G, GPR137, ITIH3, DPT, AGPAT1, CBX8, CPNE3, PPP2R5D, QPCTL, CHPT1, ZSCAN12, CD63, ZNF10, ZZEF1, EGFR, DYRK2, HBB, HSPG2, PLCB3, ALPL, TM4SF1, CHN2
